Organism: Homo sapiens
Source: Harmonizome dataset Tahoe Therapeutics Tahoe 100M Perturbation Atlas
Set type: drug perturbation
Association: gene-drug perturbation associations by differential expression of gene following drug perturbation
Measurement: gene expression by RNA-seq

Increased expression (100):
LMO7, INTS6, EXT1, PHF3, PARP14, TSC22D1, SQSTM1, ANXA2, HSPA5, GCLC, NCOA7, SPTBN1, MUC20, LRCH1, HNRNPU, GOLGB1, DNAJC15, TRIO, RRBP1, ZBTB20, EZR, TMC5, SCD, KLF5, ATP11A,
CYP3A5, MAP3K5, SNTB1, ERRFI1, POF1B, CANX, GFPT1, DNAJC3, RNF213, APP, CTNNA1, OAS1, TFRC, MUC13, TOX3, STAU1, BICRAL, ITGA2, HSP90B1, IGF1R, AHI1, MYH9, DSCAM, HCN1, BAIAP2L1,
ASPH, MX1, EPCAM, ARFGEF2, PLCB1, XAF1, MAP7, HDLBP, HUWE1, KDM3A, RIGI, TM9SF2, CTNND1, TMTC2, IQGAP1, FOS, RABGEF1, SYNE2, ITGA1, SPATA13, PLSCR2, NIPBL, EPHB2, MAML2, ITGA6,
ZC3HAV1, CHST11, MYCBP2, TUFT1, CTBP2, TPR, ALCAM, ELOF1, SMAD3, SDCBP2, ABCC3, GCC2, SLC12A2, TOP1, PDLIM5, ACTN4, DIS3, UGDH, OARD1, PKM, RALY, STRBP, PPP6R3, NPM1, OAS3

Decreased expression (100):
- GAPDH (glyceraldehyde-3-phosphate dehydrogenase)
- ERBIN (erbb2 interacting protein)
- MACC1 (MET transcriptional regulator MACC1)
- B2M (beta-2-microglobulin)
- NDRG1 (N-myc downstream regulated 1)
- PHLDA1 (pleckstrin homology like domain family A member 1)
- RPS6 (ribosomal protein S6)
- IFI27 (interferon alpha inducible protein 27)
- C6orf132 (chromosome 6 open reading frame 132)
- PABPC1 (poly(A) binding protein cytoplasmic 1)
- PTBP3 (polypyrimidine tract binding protein 3)
- ZFP36L1 (ZFP36 like 1 zinc finger CCCH-type)
- LY6E (lymphocyte antigen 6 family member E)
- UBE2H (ubiquitin conjugating enzyme E2 H)
- CCNL1 (cyclin L1)
- UBC (ubiquitin C)
- EFHD2 (EF-hand domain family member D2)
- TXNIP (thioredoxin interacting protein)
- PTMA (prothymosin alpha)
- TMSB10 (thymosin beta 10)
- ARHGAP26 (Rho GTPase activating protein 26)
- ERO1A (endoplasmic reticulum oxidoreductase 1 alpha)
- PTEN (phosphatase and tensin homolog)
- RPL35A (ribosomal protein L35a)
- RBM25 (RNA binding motif protein 25)
- CTSD (cathepsin D)
- RBCK1 (RANBP2-type and C3HC4-type zinc finger containing 1)
- LYN (LYN proto-oncogene, Src family tyrosine kinase)
- POTEF (POTE ankyrin domain family member F)
- RAB7A (RAB7A, member RAS oncogene family)
- MXD1 (MAX dimerization protein 1)
- ENO1 (enolase 1)
- CLDN4 (claudin 4)
- HLA-B (major histocompatibility complex, class I, B)
- KRT19 (keratin 19)
- SERF2 (small EDRK-rich factor 2)
- COX4I1 (cytochrome c oxidase subunit 4I1)
- ENO2 (enolase 2)
- MGAT5 (alpha-1,6-mannosylglycoprotein 6-beta-N-acetylglucosaminyltransferase)
- RAB11FIP1 (RAB11 family interacting protein 1)
- HLA-C (major histocompatibility complex, class I, C)
- FHIP1A (FHF complex subunit HOOK interacting protein 1A)
- LYZ (lysozyme)
- S100A11 (S100 calcium binding protein A11)
- PLIN2 (perilipin 2)
- LGALS3 (galectin 3)
- MUC1 (mucin 1, cell surface associated)
- RPS19 (ribosomal protein S19)
- ZNF148 (zinc finger protein 148)
- HLA-A (major histocompatibility complex, class I, A)
- NAV1 (neuron navigator 1)
- DIAPH3 (diaphanous related formin 3)
- CREB3L2 (cAMP responsive element binding protein 3 like 2)
- RPS23 (ribosomal protein S23)
- PDE8A (phosphodiesterase 8A)
- S100A9 (S100 calcium binding protein A9)
- TRIM2 (tripartite motif containing 2)
- ARL4C (ARF like GTPase 4C)
- NUCKS1 (nuclear casein kinase and cyclin dependent kinase substrate 1)
- ADAM10 (ADAM metallopeptidase domain 10)
- RPS21 (ribosomal protein S21)
- RPS8 (ribosomal protein S8)
- SETD5 (SET domain containing 5)
- FTH1 (ferritin heavy chain 1)
- RPS24 (ribosomal protein S24)
- RPS11 (ribosomal protein S11)
- OCLN (occludin)
- MAP3K1 (mitogen-activated protein kinase kinase kinase 1)
- RSF1 (remodeling and spacing factor 1)
- S100A6 (S100 calcium binding protein A6)
- MKI67 (marker of proliferation Ki-67)
- BCL2L1 (BCL2 like 1)
- GCNT3 (glucosaminyl (N-acetyl) transferase 3, mucin type)
- PPDPF (pancreatic progenitor cell differentiation and proliferation factor)
- KDM2A (lysine demethylase 2A)
- MDK (midkine)
- GPRC5A (G protein-coupled receptor class C group 5 member A)
- IGFBP3 (insulin like growth factor binding protein 3)
- MAP3K20 (mitogen-activated protein kinase kinase kinase 20)
- TMEM165 (transmembrane protein 165)
- CDKN2A (cyclin dependent kinase inhibitor 2A)
- CALR (calreticulin)
- VIM (vimentin)
- INO80 (INO80 complex ATPase subunit)
- ADAMTS9 (ADAM metallopeptidase with thrombospondin type 1 motif 9)
- RPL19 (ribosomal protein L19)
- BCLAF1 (BCL2 associated transcription factor 1)
- PNN (pinin, desmosome associated protein)
- MINDY2 (MINDY lysine 48 deubiquitinase 2)
- NCEH1 (neutral cholesterol ester hydrolase 1)
- GLS2 (glutaminase 2)
- RPL23 (ribosomal protein L23)
- RPLP1 (ribosomal protein lateral stalk subunit P1)
- TOP2A (DNA topoisomerase II alpha)
- PFN1 (profilin 1)
- RSRC1 (arginine and serine rich coiled-coil 1)
- IL6ST (interleukin 6 cytokine family signal transducer)
- KLHL24 (kelch like family member 24)
- CPEB4 (cytoplasmic polyadenylation element binding protein 4)
- LCN2 (lipocalin 2)

Gene set: CP21R7_COLO 205
CP21R7 perturbation in COLO 205 cell line (Tahoe Therapeutics)
